Gene set: Indomethacin-4.5 mg/kg in Water-Rat-Liver-5d
Species: Rattus norvegicus
Database: Enrichr library DrugMatrix
Set type: genes differentially expressed in rat or human cells and tissues after a compound
Resource: https://ntp.niehs.nih.gov/drugmatrix/

Up-regulated or higher (312):
A2m, Aanat, Abcb11, Abtb2, Acad8, Acadvl, Acp3, Acta2, Adam10, Adh1c, Adi1, Adora1, Adra1b, Adra2b, Agxt2, Aif1, Alad, Amacr, Amfr, Ang, Ap2b1, Apoa1, Apobec1, Apoe, ARD1,
Arf5, Arhgap8, Arhgef7, Arl1, Asgr2, Asic3, Tat, Atp5f1c, Atp6v1c1, Atp7b, B3gnt7, Baat, Bacc1, Bach1, Bet1, Bri3, Bsg, Btbd2, Bzw1, C1qb, C3, C4bpa, C8b, Ca3, Cavin3,
Ccdc59, Ccr5, Cd302, Cdc42, Cdc45, Cdh1, Cfi, Chrna1, Ciao2a, Ciapin1, Cib2, Cisd1, Clic2, Clpp, Col18a1, Commd4, Comt, Copb2, Cops9, Cox14, Cox17, Cox19, Cpb2, Crmp1, Cstb,
Cuta, Cyp2a2, Cyp2c11, Cyp3a18, Cyp51, Ddx1, Degs1, Dhrs1, Dio1, Uox, Dpyd, Dus1l, Dusp2, Dynll1, Eef1b2, Eif2s1, Eif3g, Eif4a1, Emc3, Erp29, Etfb, F10, Fbp1, Fbxw5, Fcna,
Fgb, Fkbp1a, Fmc1, Fmo1, Foxa3, Fth1, G0s2, G6pd, Gatad2b, Gc, Gdf15, Gfra3, Ghdc, Gnmt, Grhpr, Grm7, Gss, Gsta2, Gstm1, Gsta3, Haao, Hacl1, Hal, Hand1, Higd2a, Hmga2,
Hmgcs1, Hmox1, Hp, Hpn, Hspa8, Hspb3, Iah1, Id3, Isca2, Isg20l1, Itm2c, Katnbl1, Kcna2, Khk, Kif2c, Pnp, Klkb1, Lamp1, Lamtor1, Lcn2, LOC120101643, LOC685548, Lrp1, Lsr, Manbal,
Manf, Map2k5, Mat1a, Mcee, Mcpt1, Mgat2, Mgat4b, Mgmt, Mgst1, Micu2, Mrfap1, Mrpl17, Mrps11, Mrps24, Mrps5, Msmo1, Mtarc1, Mtarc2, Mvd, Myd88, Naxe, Ndufaf8, Ndufb8, Nedd8, Nipsnap1,
Nit1, Nme1, Npm1, Nr1h3, Nradd, Nsdhl, Nudt16, Nudt21, Numb, Nupr1, Odc1, Orm1, Ostf1, Otc, Pabir1, Pdia3, Pdia4, Pemt, Perp, Pfdn1, Pfkfb1, Pgap6, Pgrmc1, Pigu, Pkd2,
Pklr, Plac8, Plau, Pola2, Polr2c, Polr2i, Pom121, Ppm1f, Ppp1ca, Ppp1cc, Ppp3r1, Prdx1, Prelid1, Prkd3, Prpsap2, Psmb2, Psmb3, Psmb9, Psmc4, Psmd11, Psmd13, Psmd6, Psme1, Psmg1, Ptgis,
Pttg1ip, Puf60, Pxmp2, R3hdm2, Rbm25l1, Rbm8a, Rdh11, Rest, Rexo2, RGD1561181, Rheb, Rnls, Rpl10, Rpl10a, Rpl18, Rpl21, Rpl32, Rpl39, Rps10, Rps11, Rps15, Rps17, Rps20, Rps3a, Rraga,
Rrp7a, RT1-Da, S100b, Sar1b, Scp2, Sdc2, Sdf2l1, Sdhb, Sec22b, Selenow, Serp1, Serpina3m, Serpina3n, Serping1, Shmt2, Sigmar1, Slc10a1, Slc17a5, Slc22a7, Slc27a2, Slc2a2, Slc38a3, Slc6a18, Slc7a7, Slc7a9,
Smad5, Sparc, Spcs3, Srsf5, Stbd1, Stmp1, Sult1b1, Syt11, Timm17a, Tjap1, Tmem126a, Tmem176a, Tmem205, Tmem50a, Tnfsf12, Tpsb2, Tpt1, Tram1, Trap1, Trnt1, Tst, Tuba1b, Ube2f, Ubl4a, Ubqln1,
Ugt2b15, Unc5a, Uqcc2, Urah, Use1, Usp3, Vps29, Vps33b, Vps51, Ywhag, Zp3

Down-regulated or lower (288):
Erlin1, Atp5f1a, Mfn2, Rnase4, Creg1, Arf4, Hsd17b6, Vtn, Hnrnpk, Atp5mc3, Klf9, Tmem150a, Fabp1, Adipor2, Tmed7, Vmp1, Mpdu1, Slc39a8, Tgoln2, Cox7b, Spp2, Atp2b1, Ppp1r3c, Inmt, Herpud1,
Pacc1, Lrp6, Tacr1, Cyp7a1, Irf2bpl, Hnrnpm, Carhsp1, Plpbp, HIAT1, Cxcl12, Clta, Pdia5, Sult2a1, Ddx6, Txn1, Acsl4, Pgcka1, SULT1C1, Itih3, Bkgd, Pck1, Zfp36l1, Med1, Ube2b, Cyp2e1,
Cxxc5, Cdc50a, Stt3b, Fyttd1, Ndufb7, Psma6, C4bpb, Pcbp1, Pnrc1, Lman1, Acy1, Sod1, Ctsf, Tfam, Rbp1, Asgr1, Dgat2, Glul, Selenop, Atp5mf, Hrg, Tubb4b, Tagln2, Ei24, Pip5k1c,
Exosc5, Glod5, RGD1564906, Cfl1, Chchd3, Tmub1, Gstt3, Aldh3a2, Insig2, Hao2, Rab5if, Babam2, Lamtor4, Aadac, Havcr1, Rps19, Mrps33, Ces1c, Dram2, Gls2, Psmc2, Pah, Itih4, Slc22a1, Cept1,
Zfand6, Sypl1, Rbis, Spon2, Cyp2c6, Slc25a3, Diaph1, Ndufa5, Apcs, Urod, Dnpep, Pigr, Lhpp, Id2, Echs1, Ebp, Agt, Acaa2, Selenbp1, Serpina3c, Atp5po, Fads1, Akr1d1, Rpsa, Fmo5,
Mrps7, Tbce, Gda, Aifm1, Cmbl, Osgin1, Apoa2, Snrnp25, Ehhadh, Mxd4, Vamp4, Dync1i2, Fads2, Marchf6, Dcxr, Chpt1, LOC120102456, Reep6, Acss2, Atp5f1d, Tmbim6, Immt, Gbe1, Cyp3a23-3a1, Banf1,
Tars1, Dyrk2, Apoa5, Macrod1, Sert1, Cbs, Ibsp, Mrpl28, Ldhal1, Cth, Clpx, Atp1b1, Mpnd, Churc1, Ran, Plpp3, Cpt2, Nme2, Nedd4, Copz1, G6pc1, P4hb, Pon1, Grpel1, Srd5a1,
Nlgn2, Ammecr1l, Pon2, Selenof, Sephs2, Slc25a30, Pecr, Slc25a25, Mdh2, Icam1, Rad23b, Galnt2, Sec11c, Adora3, Fetub, Nfe2l2, Uqcrh, Psmd2, Psma5, Lcat, Nfib, Rps8, C5l1, Cops4, LOC100125365,
Akr1c14, Sult1e1, Tmem256, Ubl3, Ybx3, Vegfa, Alcam, Xylb, Cox5a, Msl2, Oaf, Atp6ap2, Ninj1, Timm10, Fbxo9, Decr1, C17h6orf62-ps1, Prph, Akr7a3, Pyroxd2, Xpo7, Hectd1, Popdc2, Ddc, Auh,
Rpl12, Mrps23, Wbp1l, Rida, Ece1, Pfdn5, Hmgn1, Pmpca, Pgk1, Cd63, Acadl, Slc38a4, Uba2, Hibadh, Rbbp7, Rdh7, Hspa5, Kank1, Son, Tmed9, Nipsnap3a, Serpina10, Slc40a1, Zc3h15-ps3, Ethe1,
RGD1565157, Vdac2, Ldha, Gamt, Ankrd13c, Hspe1, Tmem97, Ndufb5, Park7, Ip6k1, Plbd2, Vdac3, HSD3B, Rnasek, Slc6a13, Mst1, Sdf4, Ppp1cb, Csad, Alb, Mif, Cyp1a2, Tmem14c, Tln2, Hsd17b2,
Cyp2c22, Pop5, Maob, Ahcy, Sts, Uqcrc2, As3mt, Ugp2, Snw1, Pts, Tcp1, Furin, Nit2
